Organism: Homo sapiens
Source: CM4AI KOLF21J CRISPRi Gene Perturbation Atlas, Harmonizome

Up-regulated genes (221):
ACR, ADAP1, ADRA1D, AKR7A3, ALAS2, ALX4, AMHR2, ANKFY1, ANKRD13A, ANKRD37, AOC1, APOBEC3A, ASB15, ASIC3, ASXL3, ATF7IP, AZU1, BARX2, BIRC3, BLNK, BRINP2, C22orf42, C9orf57, CACNG3, CC2D2B,
CCDC170, CCDC73, CCDC83, CCL5, CD8B, CELA1, CELF3, CHCT1, CHMP4A, CHRNA1, CHRND, CIMIP3, CIST1, CITED1, CLDN23, CLEC4D, CLEC6A, CLIC5, CMTM1, CPA2, CRYGA, CRYGB, CSDC2, CXCR5, CXCR6,
CXXC1, CYTH4, DENND11, DHRS4L2, DLX3, DND1, DNTT, DNTTIP2, DPPA2, DRC11L, DSPP, DYNLL2, DZANK1, ECEL1, EGR2, EIF4B, EPHB3, FAM181B, FAM219B, FAM50A, FAM90A1, FCAR, FKBP11, FOSB, FOXC2,
FYB1, GABRA2, GARIN1A, GCSAM, GK3, GLI2, GNGT2, GOLGA6C, GOLGA6L7, GPR68, GPR84, GRAP, GREP1, GSTT4, GUCY2D, GUCY2F, H2AP, HAO2, HAUS6, HHEX, HLA-DMB, HYPK, IDI2, IKZF2, IL17RC,
IL21R, IL40, INSL3, ISL2, KAT7, KCND3, KCNJ15, KCNJ8, KCNK9, KIF12, KLF1, KLF2, KRT86, KTI12, LACTBL1, LANCL3, LBHD1, LCN15, LOC107986837, LPAR5, LPO, LRRC70, LTF, MAB21L1, MAGEB1,
MAGEH1, MCCD1, MDFIC2, MEI4, MESP1, MMP10, MPL, MSX1, MTLN, MUC6, MUCL1, MYLK2, MYO7A, MYOCOS, NCALD, NCR3, NME4, NOX3, NPPC, NT5DC4, NUDT18, OLAH, OLIG1, OR13A1, P2RX3,
PCDHB6, PCDHGA12, PCDHGB5, PDCD1, PDF, PDK4, PDZD9, PGA5, PIGZ, PIK3R3, PITX3, PIWIL3, PLA2G12B, PLEKHD1, PMP2, PRAP1, PRG2, PRPF4, PSD2, PSG9, PSMB2, PSORS1C2, PUS7, PYCARD, R3HDML,
RAP1A, RGS21, RNF212, RSAD2, SALL4, SERPINB2, SERPINB3, SLC23A3, SLC2A4RG, SLC5A8, SLC5A9, SMIM43, SOWAHB, SPATA31G1, STAB2, STOML3, TARM1, TDRD10, TEX12, TEX35, TGM4, THOC5, TICAM1, TLR8, TMEM236,
TMEM40, TMEM80, TMPRSS11A, TMPRSS6, TNFRSF18, TPBGL, TPM4, TSPAN32, TSPO2, UCP1, UNC93A, UPK3B, UTS2, VASH2, VWA3B, VXN, WDR93, WNT8A, XDH, ZCCHC18, ZMPSTE24

Silenced gene: ETHE1
